# CPC014 HA1E 6H-hy-11066-10.0

Organism: Homo sapiens
Source: Enrichr library LINCS L1000 Chem Pert
Set type: genes differentially expressed after treatment with a drug or compound
Resource: https://clue.io/

Up-regulated or higher (53):
AAK1, CREB1, ATG4A, LAMP2, DNAI2, AP1S1, NOLC1, NPRL3, EID1, TBKBP1, PRR14, DENR, EIF4B, HUNK, TANK, KCNC3, C6orf62, F7, AGRN, HDC, CLCN7, NPAS2, DNTTIP2, LSM14A, ABCC3,
CPNE6, FBXO9, CCKAR, CHD3, ITPR1, CCR3, KLF9, ARPC2, AICDA, ELK4, KCNA6, PLEKHH3, ABCA4, CYLD, DSG2, AP3S2, ASMT, FPGS, BHMT2, NOTCH1, LOXL1, KATNA1, ALOX5AP, CD7, KRT12,
ANO10, IFNAR1, AURKA

Down-regulated or lower (26):
SMNDC1, NALF2, FKBP4, PRCP, OR10J1, IFT81, CTBP2, DPY19L2P2, ACAA1, CARTPT, PAX8, AOX1, AP1M2, RGS10, CCDC59, INF2, PTPN1, ATP2A3, ZNF148, C11orf71, CD84, CALM1, ARHGAP25, ALDH1A3, ARID5B,
ITGB5
